CPC016 SKB 24H-cgs 12066b-10.0
Homo sapiens, Enrichr library LINCS L1000 Chem Pert

Set type: genes differentially expressed after treatment with a drug or compound
Resource: https://clue.io/

Up-regulated or higher (65):
CLEC16A AP3S2 SNHG20 ART3 MARS1 LRP4 GABRA6 ACKR4 ANAPC5 ARHGEF7 CD40 RETREG2 CDK1 PIN1P1 APLNR ATOSB NFX1 DHRS12 APEH QTGAL LDLR CAPNS1 IGFBP1 ASIC3 ZNF91
APOC1 EPB41L1 ICE1 KCTD14 KIR3DX1 ATP6V0A2 ZSWIM8 CYLD ATP8B2 SHTN1 COMT ZNF862 LPCAT3 NR3C1 RASGRP2 SRCAP AKIRIN2-AS1 PIGF ABHD2 ADAM10 TMEM164 CDKL3 ITGBL1 ATXN1 LEPR
SLC11A2 CYP2J2 LOC644450 GAPVD1 PMPCA KIF18B ARTN AMOT CHI3L1 ASF1B IGFBP2 DECR2 BAIAP2 APRT BRAP

Down-regulated or lower (89):
- FOSL1 (FOS like 1, AP-1 transcription factor subunit)
- RGS5 (regulator of G protein signaling 5)
- CLOCK (clock circadian regulator)
- RREB1 (ras responsive element binding protein 1)
- ARHGAP22 (Rho GTPase activating protein 22)
- DNM1L (dynamin 1L)
- OPLAH (5-oxoprolinase, ATP-hydrolysing)
- PLXDC1 (plexin domain containing 1)
- PPP1R14B (protein phosphatase 1 regulatory inhibitor subunit 14B)
- LOC100508797
- ZNF84 (zinc finger protein 84)
- GNPDA1 (glucosamine-6-phosphate deaminase 1)
- CD81 (CD81 molecule)
- ASAH1 (N-acylsphingosine amidohydrolase 1)
- CCDC15 (coiled-coil domain containing 15)
- RIMS2 (regulating synaptic membrane exocytosis 2)
- MAPKAPK5 (MAPK activated protein kinase 5)
- ZYX (zyxin)
- JAKMIP2 (janus kinase and microtubule interacting protein 2)
- CD4 (CD4 molecule)
- NSUN6 (NOP2/Sun RNA methyltransferase 6)
- PPIA (peptidylprolyl isomerase A)
- DENND2D (DENN domain containing 2D)
- ZSCAN12 (zinc finger and SCAN domain containing 12)
- DNAH17 (dynein axonemal heavy chain 17)
- RPA1 (replication protein A1)
- ANK2 (ankyrin 2)
- ZRSR2 (zinc finger CCCH-type, RNA binding motif and serine/arginine rich 2)
- PRAMEF11 (PRAME family member 11)
- EIF3M (eukaryotic translation initiation factor 3 subunit M)
- PLSCR2 (phospholipid scramblase 2)
- EP300 (EP300 lysine acetyltransferase)
- ANKRD12 (ankyrin repeat domain 12)
- ZZEF1 (zinc finger ZZ-type and EF-hand domain containing 1)
- EDA2R (ectodysplasin A2 receptor)
- SLC22A1 (solute carrier family 22 member 1)
- ZNF93 (zinc finger protein 93)
- ZNHIT3 (zinc finger HIT-type containing 3)
- AKT3 (AKT serine/threonine kinase 3)
- MTCL1 (microtubule crosslinking factor 1)
- RPL18 (ribosomal protein L18)
- ZP2 (zona pellucida glycoprotein 2)
- ZNF839 (zinc finger protein 839)
- SSTR3 (somatostatin receptor 3)
- CNMD (chondromodulin)
- SLC38A6 (solute carrier family 38 member 6)
- ZNF79 (zinc finger protein 79)
- ITCH (itchy E3 ubiquitin protein ligase)
- PDE4DIP (phosphodiesterase 4D interacting protein)
- RFPL2 (ret finger protein like 2)
- CTBP2 (C-terminal binding protein 2)
- CCND1 (cyclin D1)
- SIKE1 (suppressor of IKBKE 1)
- FOXG1 (forkhead box G1)
- SOX11 (SRY-box transcription factor 11)
- SLC3A2 (solute carrier family 3 member 2)
- GART (phosphoribosylglycinamide formyltransferase, phosphoribosylglycinamide synthetase, phosphoribosylaminoimidazole synthetase)
- ZC3H7B (zinc finger CCCH-type containing 7B)
- SLC29A1 (solute carrier family 29 member 1 (Augustine blood group))
- SIRT3 (sirtuin 3)
- MYC (MYC proto-oncogene, bHLH transcription factor)
- UBAP2L (ubiquitin associated protein 2 like)
- FUBP1 (far upstream element binding protein 1)
- ZPBP (zona pellucida binding protein)
- ZNHIT2 (zinc finger HIT-type containing 2)
- CLN3 (CLN3 lysosomal/endosomal transmembrane protein, battenin)
- SLC30A10 (solute carrier family 30 member 10)
- ARID1A (AT-rich interaction domain 1A)
- EN2 (engrailed homeobox 2)
- PTP4A2 (protein tyrosine phosphatase 4A2)
- NPEPL1 (aminopeptidase like 1)
- ZNHIT6 (zinc finger HIT-type containing 6)
- PKLR (pyruvate kinase L/R)
- MRPS16 (mitochondrial ribosomal protein S16)
- RFX1 (regulatory factor X1)
- ZNHIT1 (zinc finger HIT-type containing 1)
- IL6ST (interleukin 6 cytokine family signal transducer)
- AMIGO2 (adhesion molecule with Ig like domain 2)
- PLXNA1 (plexin A1)
- SMARCA4 (SWI/SNF related BAF chromatin remodeling complex subunit ATPase 4)
- GTF2H2B (general transcription factor IIH subunit 2B (pseudogene))
- POLR1HASP (POLR1H antisense, pseudogene)
- ZSCAN16 (zinc finger and SCAN domain containing 16)
- ZNRF4 (zinc and ring finger 4)
- SPINK2 (serine peptidase inhibitor Kazal type 2)
- OR1D2 (olfactory receptor family 1 subfamily D member 2)
- NPHP4 (nephrocystin 4)
- ZNF783 (zinc finger protein 783)
- AKAP13 (A-kinase anchoring protein 13)
